Organism: Homo sapiens
Source: Enrichr library LINCS L1000 Chem Pert Consensus Sigs
Set type: genes differentially expressed after treatment with a drug or compound
Resource: https://maayanlab.cloud/sigcom-lincs/#/Download

Up-regulated or higher (229):
TARP, CSAD, MDFIC, KYNU, CDA, MT2A, EPYC, OMD, TWIST1, MOK, ACAA1, BUD31, SEZ6L2, CSNK2A2, CKS2, STYXL1, ADO, PPP2R5C, IRF4, RTN2, MAGEA3, RASGRP1, ELOVL2, NACC2, DDIT3,
TXNIP, ALG13, RFX5, COQ4, SLC37A4, SCCPDH, ABCC3, PCK2, GRAMD1B, IFT20, MT1X, NPIPB3, CHI3L1, ZNF83, ENOSF1, ITGA3, TRAPPC4, KRT7, KRT81, DMTF1, ANKRD28, HACD1, PIEZO2, RBKS, CYP1B1,
TOM1L1, IFRD1, CSGALNACT1, SFRP4, CLK4, ARIH2, PDE10A, RNF6, ANKRD10, GYG2, DDIT4, ACADVL, OSMR, BICC1, RWDD2B, ENTR1, GSTZ1, EIF5, LYST, TBL2, MRPS16, GPRASP1, ZSWIM8, CPE, SLC1A3,
KCTD5, SFTPB, KIF1A, LIAS, IFRD2, MCUR1, GALC, TSPAN8, PAN2, GPATCH8, NAXD, STX1A, ALOX5, MT1M, ITGAE, VAMP8, EXT1, MOCOS, PON3, PRKRIP1, TST, EGR2, FNTA, LIMCH1, ENOPH1,
RSRP1, BLNK, PLA2G4A, TUG1, SPATA20, ACOT9, NUP210, MT1G, GALNT3, CHRDL1, DPYD, MT1HL1, POMZP3, TCTN1, OARD1, PPP2R3C, CDK19, CDC14B, GTF2H5, IGF1, RNPEP, FOLR1, TUBB2B, HOXD1, LRRC37A3,
PRKD1, MAGEA6, PDCD6, MT1E, ST7, AQP1, BRD8, EVI2A, NMRK1, BET1, ZNHIT3, TFPI, TCEA2, ASNS, SIRT3, HDAC6, PPIE, EIF5A, MXRA5, CLC, PILRB, HMMR, LCN2, NR1D2, HLA-DQA1,
TRIB3, ACYP2, ACOX2, GGPS1, ABHD4, TIMP1, MTRR, HMGCL, COX17, SNX6, SLC16A5, C1RL, CCL19, CDH19, DUSP4, STON1, SLC7A5, AHR, TXNL4B, OBSL1, HOXC6, PIGG, AGR2, CAPN3, PAQR6,
TGM2, HP, PLAC8, GPR37, CLDN10, PSPC1, FRY, THUMPD2, ROBO1, DDB2, TCFL5, TRMT13, ASS1, CAPRIN2, DCN, SULT1A1, DNAJB2, ATP8B1, ENPP2, UFL1, ALDH3A1, DUSP22, RXYLT1, HPGD, SFTPA2,
PLEKHM1, SFTPD, NPTX2, VPS8, ASAH1, CADPS2, ATF4, BACE2, ZDHHC11, ZNF586, SMARCA1, F13A1, KHDC4, PCDH9, ICA1, CXCR4, MT1F, LGALS3, CRYBG1, CTH, SCYL3, CETN3, CXCL13, GAS1, LEPR,
CADM1, MT1H, KLHL2, SLC1A1

Down-regulated or lower (248):
SMAD7 CHPT1 HEY1 SERINC5 PTX3 AKR1C3 DSTN KRT20 ASAP2 THAP11 FBL KIF2A APMAP GLUL SELE GCLM SERPINE1 SERTAD2 ZMIZ1 KLF2 IGLL1 ADM FOSL1 MAGED1 PDLIM4
SQLE CTSC JAM3 TNFAIP3 CLNS1A DNAJA1 CCDC85B ATP9A LIPA MYO10 P4HA2 PARP1 SMAD3 AKAP12 DENND5A PTHLH MUC5B NFIL3 MTF2 THBS1 UCP2 IGFBP6 PKIA CST6 PLEKHF2
LBH NREP CCNI NFKBIA ELOVL6 TRIM8 HMGA2 PDIA3 IFI27 VCAM1 CSNK1A1 CORO1C STMN1 MCM10 PFN2 FAM162A ITGA5 CAMK2N1 TMEM123 IGFBP5 HSPB1 CA12 YWHAH LTBP2 UGT2B17
MRPL11 EPHB2 ERO1A RNF139 ISLR SCGB1D2 KLF10 PODXL PBK WBP1L MUC4 ABLIM1 NRCAM MFAP2 SORD CBR3 SPINK4 STOM JCHAIN ZFP36L2 CRYAB CCDC47 MTSS1 COL6A2 FSTL1
CALU GDE1 SOX4 RBP1 PAK1 SLC2A1 KDM1A TMSB15A RBMX MAP1A GYPC COL4A1 PDGFC GABPB1 LAPTM4B VLDLR XPO7 BNIP3 LIMS1 PFKP LTB RGS4 BIRC2 MEX3D NRIP1
CRIP2 ADNP RBMS1 B4GALT5 PANX1 TFF3 NES TRIB1 ENAH NDRG2 IQGAP2 ECI2 CSRP2 TCF4 ADIRF PCOLCE2 TBL1XR1 ATF3 TCF7L2 HMOX1 AHNAK NOTCH2 NTRK2 TACC2 CTSW
SLC2A6 CASP7 TNFSF10 JARID2 GPI NPTN TOX3 KRT5 EFHD1 OLFM4 AP1S2 ELOVL5 CCN2 CALML5 RNF11 ABCG1 IL32 UCHL1 ABCC1 CPB1 ITGA6 CNN3 VASH2 SDC2 PFKFB3
SCGB2A2 DAXX ACLY ITM2C SRP72 FCGBP VGLL4 TFF1 GALNT7 PLCH1 IKBKE SH3BGRL3 TBC1D9 NR2F2 JAG1 MMP3 MCL1 EVA1B CXCL8 HGD STK24 SIAH2 MUC2 STC2 CCL20
DDAH2 DHCR7 LGALS3BP HILPDA SLC12A2 ALCAM SQOR DUOX2 XPNPEP1 THAP12 REG1B GEM PKP1 ZFAND5 FADS2 ENO2 RTN4 ALDOC NETO2 ACKR3 GALNT6 PCK1 REG3A KLF4 CLDN3
PCLAF SALL1 FOXJ3 JUNB EGLN3 ADAM10 SMAD2 GATAD2A COXFA4L2 WTAP PICALM TUBA1A TCN1 EMP3 FAM107A SH3BP4 KRT14 GSTO1 PTGER4 SOX9 HK2 NMB RHOB

Set: SCH-900776
